Organism: Homo sapiens
Source: Enrichr library RNAseq Automatic GEO Signatures Human
Set type: genes differentially expressed between conditions of a GEO RNA-seq study

Up-regulated or higher (250):
ABCB1 ABCB4 ABCG2 AC005559.3 AC009500.2 AC125634.1 AC130360.7 AC241377.1 ADAM23 AFAP1L1 AGAP10P AKR7A2P1 AL109927.1 AL589743.1 AMER3 ANKRD18A ANKRD18DP ANKRD20A8P ANO1 ANO3 AP000889.1 APOLD1 AQP7 AQP7P1 AQP7P5
BATF2 BCHE BCRP3 BEGAIN BMS1P22 BNC1 BP-21264C1.1 BP-2189O9.2 C14orf180 CBLN4 CBX1P1 CCL8 CCNG2 CCR3 CDC42EP5 CDH9 CDYL2 CEACAMP10 CEACAMP8 CH17-472G23.1 CHSY3 COCH COL20A1 COL28A1 CORO2A
COX7A1 CPXM2 CSF2RB CTD-2207O23.3 CTD-2224J9.8 CTD-2262B20.1 CTD-2550O8.5 CUZD1 CYB5A CYP2T3P DAB2 DEK DLC1 DUXAP9 DYRK2 DYSF ERBB3 FAM90A12 FCER1A FEZF2 FGL2 FITM1 FNDC1 FO538757.1 FOXD3
FOXD4L4 FOXD4L6 FP325317.1 GFRA1 GIMAP5 GJB6 GPER1 GPR149 GRIK3 GRIN2B GUCY2D GYPC HCN2 HERC6 HLA-DOB HLA-DRB1 HLA-DRB4 HLA-T HSBP1L1 HSPA8P19 HSPG2 IBSP IFIT3 IGKV1OR2-1 IL1RAPL2
INF2 INSC ITGA1 ITGB1BP1 ITIH6 ITPR3 ITPRID1 JCAD KANK2 KCNAB2 KCNH6 KCNJ5-AS1 KDM1A KLF2 KRT3 LDB2 LEMD1 LGI2 LOXL3 LRMDA LSM11 LSM6 LTBP2 MACC1 MAD2L1BP
MAGI3 MEGF6 MFNG MIA2 MKKS MLPH MPEG1 MST1L MTCO3P39 NDST1 NDST4 NEURL2 NFATC2 NHERF2 NHSL1 NINJ1 NSFP1 NTHL1 NTN4 NXPH4 OAS3 ODAM OR1B1 OR1H1P OR1J1
OR1J2 OR1J4 OR1L1 OR1L8 OR1N1 OR1N2 OR1Q1 OR2A1 OR2A2 OR2A9P OR4F3 OR9A2 PCDH1 PCDH20 PCDHB2 PGAM1P4 PIGCP1 PIK3CD PKHD1L1 POMC PPFIBP1 PPP1R3D PRIMA1 PRR15L PSCA
PTCH1 PTPRJ R3HDM2P2 RAB26 RAMP2 RASGRP4 RCOR2 RIMKLA RIPPLY2 RMP64 RP11-10K17.3 RP11-1212A22.7 RP11-1365D11.1 RP11-241F15.3 RP11-407P15.2 RP11-428O23.1 RP11-452D12.1 RP11-544M22.13 RP11-577H5.5 RP11-603B24.1 RP11-809N8.5 RP11-927P21.7 RP3-416J7.1 RP4-654C18.1 RP5-966M1.5
RPL7P11 RPS10-NUDT3 SCN4A SELENOP SEMA3G SH2B2 SH2D7 SHROOM4 SKA3 SLAMF7 SLC16A1 SLC2A3P1 SLC35F1 SLC67A1 SLCO2B1 SNRPGP5 SORBS3 SOX10 SOX17 SPHKAP SPRED1 SPTBN2 SQOR STING1 SYCP2L
TAFA1 TBC1D29P TCP11L1 TDRD1 TGFBR2 TMEM204 TMEM238L TMSB4XP6 TNFAIP2 TNS1 TP63 TSPAN15 TTC39A TXNIP VSTM2B VSTM2L WSCD2 XCR1 YPEL3 ZDHHC23 ZNF366 ZNF613 ZNF718 ZNF729 ZNF740

Down-regulated or lower (250):
AC010240.2, AC012501.3, AC020550.7, AC074141.1, ACTR3B, ADAMTS20, ADGRA3, ADH1C, AFF2, AFF3, AGBL1, AGER, AKR1B10P2, ALG13, ALG1L13P, ALOX5, ANKRD37, AOX3P, AP5S1, ARC, ARID5B, ARMC3, ATAD3C, ATRNL1, BCL3,
BHLHE40, BMP4, BTBD16, C11orf96, C12orf56, C7orf33, CAPN3, CCNL1, CEBPZ, CFAP184, CFAP206, CFAP43, CFAP46, CFAP47, CFAP52, CFAP74, CHRDL2, CIMAP1C, CITED4, CLEC2L, CNTNAP5, CRYAB, CSRNP1, CTA-246H3.8, CTAGE8,
CTCFL, CTD-2017C7.3, CYP4F29P, DEFB109B, DGKB, DIRAS1, DLEC1, DNAH11, DNAJC22, DUSP1, DUSP14, EGR1, EGR3, EGR4, EMD, ENO1P4, ENTREP2, EPHA7, ESM1, ESPNP, EVX1, FA2H, FAM131C, FAM153CP, FAM90A20,
FDPSP3, FGFR2, FOS, FOSB, FYB2, GABPB2, GABRR3, GADD45G, GADL1, GAS2L2, GEM, GGCX, GS1-124K5.2, GS1-345D13.1, GSTP1, GTSE1, GULOP, H3C3, HACD2, HKDC1, HMGN2P17, HOXA13, HPD, HYAL3, HYDIN,
IFRD1, IGFL2, IL1A, JMJD7-PLA2G4B, JUNB, JUND, KB-1572G7.5, KCNQ4, KRT18P14, KRTAP9-6, LA16C-306E5.2, LAMTOR5P1, LCAT, LDLRAD4, LIF, LIN28A, LMX1A, MCOLN2, MGAM, MLLT10P1, MTCO2P11, MTCO3P22, MTHFS, MTND5P22, MYH10,
MYOC, NBPF20, NDUFS5P1, NDUFV2P1, NEK1, NELL2, NKPD1, NOC2LP1, NOL8P1, NOX5, NPIPA7, NPM1P17, NPM1P39, NR4A1, NTSR1, NUAK2, NWD1, OXCT2, OXCT2P1, PABPC1L2A, PANO1, PCDHGB4, PCSK5, PDZRN3, PGAP3,
PHF10, PKIB, PLA2G4C, PLK2, PMS2P1, POLR2J3, PPAN-P2RY11, PPP1R15B, PRB1, PRPH, PSORS1C1, PTGS1, RAB17, RASGRF1, RBISP2, RGR, RGS2, RIBC1, ROR2, RP1-152L7.5, RP11-123N4.4, RP11-132G19.3, RP11-141C7.2, RP11-211G3.2, RP11-227H15.7,
RP11-234A1.1, RP11-266I3.1, RP11-317F20.2, RP11-342F17.1, RP11-365D9.1, RP11-511I11.2, RP11-576N17.3, RP11-652G5.2, RP11-74C1.2, RP11-903H12.5, RP3-405J10.5, RPH3AL, RPS11P5, RPS14P8, RPS3AP54, RPS6P16, RSPH1, RSPO2, SAAL1, SAP25, SELENOK, SERF1A, SLC16A9, SLC22A3, SLC44A1,
SLC5A7, SMG1P4, SMIM17, SMN1, SMOC1, SMPDL3A, SNAP25, SPAG4, SPATA31F3, SPDYE10, SPDYE15, SPDYE3, SPDYE5, SPEF1, SPESP1, SRARP, SREBF1, STAG3L2, STYK1, SYAP1, SYNGAP1, TAS2R20, TAS2R30, TAS2R31, TATDN2P1,
TCTN3, TDRD5, TEKT2, TMEM100, TMEM14C, TMEM231, TNNI2, TPPP, TRAF1, TRRAP, TTC23L, TTC3P1, TUBB3, TYW1B, USP36, USP43, VIPR2, WASHC1, YPEL4, ZIC1, ZIC4, ZNF326, ZNF606, ZNF969P, ZP2

Gene list: Study Circadian Pineal Gland GSE100472 1
Study: GSE100472
